Organism: Rattus norvegicus
Source: Enrichr library TG GATES 2020
Set type: genes differentially expressed in rat or human cells and tissues after a compound
Resource: https://toxico.nibiohn.go.jp/english/

Genes (126):
- Dlgap5 (DLG associated protein 5)
- Fpgt (fucose-1-phosphate guanylyltransferase)
- Kif20a (kinesin family member 20A)
- Nr3c1 (nuclear receptor subfamily 3, group C, member 1)
- Fzd4 (frizzled class receptor 4)
- Lap3 (leucine aminopeptidase 3)
- Ube2h (ubiquitin-conjugating enzyme E2H)
- Nsmce3 (NSE3 component of SMC5/6 complex)
- Spc24 (SPC24 component of NDC80 kinetochore complex)
- Pde4a (phosphodiesterase 4A)
- Appbp2 (amyloid beta precursor protein binding protein 2)
- Ube2c (ubiquitin-conjugating enzyme E2C)
- Aig1 (androgen-induced 1)
- Glyatl2 (glycine-N-acyltransferase-like 2)
- Hsd3b7 (hydroxy-delta-5-steroid dehydrogenase, 3 beta- and steroid delta-isomerase 7)
- Arhgap6 (Rho GTPase activating protein 6)
- Gabrg1 (gamma-aminobutyric acid type A receptor subunit gamma 1)
- Inmt (indolethylamine N-methyltransferase)
- Filip1 (filamin A interacting protein 1)
- Ube2k (ubiquitin-conjugating enzyme E2K)
- Sestd1 (SEC14 and spectrin domain containing 1)
- Por (cytochrome p450 oxidoreductase)
- Ccn2 (cellular communication network factor 2)
- Zbtb6 (zinc finger and BTB domain containing 6)
- Cbx1 (chromobox 1)
- Foxn3 (forkhead box N3)
- Rbm25 (RNA binding motif protein 25)
- Abcb1a (ATP binding cassette subfamily B member 1A)
- Mbtd1 (mbt domain containing 1)
- Aurka (aurora kinase A)
- Topbp1 (DNA topoisomerase II binding protein 1)
- Crem (cAMP responsive element modulator)
- Snap23 (synaptosome associated protein 23)
- Ammecr1l (AMMECR1 like)
- Sumf1 (sulfatase modifying factor 1)
- Eif1a (eukaryotic translation initiation factor 1A)
- Glyat (glycine-N-acyltransferase)
- Chic1 (cysteine-rich hydrophobic domain 1)
- Cavin2 (caveolae associated protein 2)
- LOC102556093
- Csnk2a2 (casein kinase 2 alpha 2)
- Nacc2 (NACC family member 2)
- Rab40b (Rab40b, member RAS oncogene family)
- Ebpl (EBP like)
- Dcun1d5 (defective in cullin neddylation 1 domain containing 5)
- Rbm39 (RNA binding motif protein 39)
- Aqp7 (aquaporin 7)
- Slc27a5 (solute carrier family 27 member 5)
- Golm1 (golgi membrane protein 1)
- Rb1cc1 (RB1-inducible coiled-coil 1)
- Slc22a4 (solute carrier family 22 member 4)
- Adamts9 (ADAM metallopeptidase with thrombospondin type 1 motif, 9)
- Cdca3 (cell division cycle associated 3)
- Arsk (arylsulfatase family, member K)
- Id4 (inhibitor of DNA binding 4)
- Aurkb (aurora kinase B)
- Knstrn (kinetochore-localized astrin/SPAG5 binding protein)
- Larp4b (La ribonucleoprotein 4B)
- Heatr3 (HEAT repeat containing 3)
- Tspo (translocator protein)
- Tcerg1 (transcription elongation regulator 1)
- Rcan2 (regulator of calcineurin 2)
- Zfp292 (zinc finger protein 292)
- Plpp4 (phospholipid phosphatase 4)
- Cwc22 (CWC22 spliceosome associated protein)
- Tdp2 (tyrosyl-DNA phosphodiesterase 2)
- Smc4 (structural maintenance of chromosomes 4)
- Tnfrsf9 (TNF receptor superfamily member 9)
- Ash1l (ASH1 like histone lysine methyltransferase)
- Caap1 (caspase activity and apoptosis inhibitor 1)
- Slc35c2 (solute carrier family 35 member C2)
- Kcnj15 (potassium inwardly-rectifying channel, subfamily J, member 15)
- C5h1orf210 (similar to human chromosome 1 open reading frame 210)
- Rtn4rl1 (reticulon 4 receptor-like 1)
- Idi1 (isopentenyl-diphosphate delta isomerase 1)
- Ccnb1 (cyclin B1)
- Rbbp8 (RB binding protein 8, endonuclease)
- Cxhxorf38 (similar to human chromosome X open reading frame 38)
- Ubn1 (ubinuclein 1)
- Acyp2 (acylphosphatase 2)
- Galnt1 (polypeptide N-acetylgalactosaminyltransferase 1)
- Rnf138 (ring finger protein 138)
- Dusp6 (dual specificity phosphatase 6)
- Ccnb2 (cyclin B2)
- Tent2 (terminal nucleotidyltransferase 2)
- Mcu (mitochondrial calcium uniporter)
- P2rx5 (purinergic receptor P2X 5)
- Arhgap11a (Rho GTPase activating protein 11A)
- Zeb2 (zinc finger E-box binding homeobox 2)
- Ankrd13c (ankyrin repeat domain 13C)
- Etfbkmt (electron transfer flavoprotein subunit beta lysine methyltransferase)
- Etv3 (ETS variant transcription factor 3)
- Pxmp4 (peroxisomal membrane protein 4)
- Mbnl1 (muscleblind-like splicing regulator 1)
- Mmp14 (matrix metallopeptidase 14)
- Usp46 (ubiquitin specific peptidase 46)
- Gstp3 (glutathione S-transferase pi 3)
- Dnajb9 (DnaJ heat shock protein family (Hsp40) member B9)
- Tp53bp2 (tumor protein p53 binding protein, 2)
- Slc6a6 (solute carrier family 6 member 6)
- Psip1 (PC4 and SRSF1 interacting protein 1)
- Rbm43 (RNA binding motif protein 43)
- Ikzf5 (IKAROS family zinc finger 5)
- Fam149a (family with sequence similarity 149, member A)
- Klhl2 (kelch-like family member 2)
- Sv2b (synaptic vesicle glycoprotein 2b)
- Gin1 (gypsy retrotransposon integrase 1)
- Ncoa5 (nuclear receptor coactivator 5)
- Cdc20 (cell division cycle 20)
- Tmem38b (transmembrane protein 38B)
- Ugt2b1 (UDP glucuronosyltransferase 2 family, polypeptide B1)
- Rab21 (RAB21, member RAS oncogene family)
- GM4961
- Nup153 (nucleoporin 153)
- Cyfip2 (cytoplasmic FMR1 interacting protein 2)
- Cbfb (core-binding factor subunit beta)
- Nfyb (nuclear transcription factor Y subunit beta)
- Cacybp (calcyclin binding protein)
- Klhl24 (kelch-like family member 24)
- Tmem52 (transmembrane protein 52)
- Slbp (stem-loop histone mRNA binding protein)
- Tstd1 (thiosulfate sulfurtransferase like domain containing 1)
- Reps2 (RALBP1 associated Eps domain containing 2)
- Rbm48 (RNA binding motif protein 48)
- Obi1 (ORC ubiquitin ligase 1)
- Abhd5 (abhydrolase domain containing 5, lysophosphatidic acid acyltransferase)

Gene set: 7d ADP
